Organism: Homo sapiens
Source: Enrichr library LINCS L1000 Chem Pert
Set type: genes differentially expressed after treatment with a drug or compound
Resource: https://clue.io/

Up-regulated or higher (75):
ABL1, ADH5, AFF1, AKAP13, AKT3, AMT, AMZ2, APMAP, ARHGAP28, ARHGAP33, ASRGL1, ATAD2, B9D2, BATF, BLTP1, C6orf47, CA12, CA14, CACNG4, CACNG5, CACYBP, CBFA2T2, CCHCR1, CCL17, CCL5,
CDC14A, CDC14B, CDH2, CDK2, CENPN, CEP97, CETN1, CFAP45, CIZ1, CLCN7, CLEC4A, CLPX, CLTA, COPE, CRISP1, DBT, DECR2, DLGAP1, DNAJC9, DSG2, DUSP10, EDA, EDEM2, EHMT1, ENPP1,
EP400, FRMPD1, FUT9, GAPDH, GAR1, GHR, GPR12, GPR161, H4C4, HBB, HBS1L, HK2, HLF, ICA1, IGFBP1, MIR9-1HG, MSH6, NAXD, NOP14-AS1, NOTCH1, PATZ1, RAD51C, RETREG2, SPP1, TMEM230

Down-regulated or lower (18):
AOX1, AQP1, PRAMEF11, BSPRY, CREM, KRT5, PMS2P5, KAZALD1, ARHGAP19, INO80B, CGGBP1, ARHGAP22, PRPF18, KCNA6, BEX4, PMVK, EHD3, NTRK2

Set: CPC019 VCAP 6H-BRD-K86899078-10.0
